Organism: Homo sapiens
Source: Harmonizome dataset LINCS L1000 CMAP Signatures of Differentially Expressed Genes for Small Molecules
Set type: small molecule perturbation
Association: gene-small molecule associations by differential expression of gene following small molecule perturbation
Measurement: gene expression by L1000 assay

Increased expression (56):
1060P11.3 ALCAM ANXA5 ATP1B1 BEX1 BST2 CCN1 CCN2 CDH2 COL9A3 COTL1 CRIP1 CXCL14 CXCL8 DKK1 DLC1 EMP3 FKBP1B GNAS GOLGA8A GRAMD2B GSTM3 HAPLN1 HOXC6 KIT
KRT7 LAMP5 LMO2 LOX LTF MAPT MT1E MT1F NQO1 PLAC8 PLOD2 POLE2 PROM1 PTX3 RAB4A RGS4 RHOBTB3 RPS27L SFRP1 SGK1 SH3BP4 SLC16A3 SLC43A3 TCN1 TFRC
TICAM1 TJP2 TMEM243 TNFRSF10B TUBB3 TXNL4B

Decreased expression (60):
ACTA1, ALDH5A1, ALOX5, ALOX5AP, APOD, BASP1, BCHE, C5AR1, CCND2, CD52, CFD, CKM, CLEC5A, CLIC5, CX3CR1, DES, DPT, E2F2, EIF1AY, F13A1, FBN2, FXYD6, GUCY1A1, HOMER3, HSD11B1,
HSPB3, ITGAM, KLF5, KLK5, KRT23, LDB3, LGALS3, LGALS4, MAP7, MME, MYOT, NEB, NPIPB3, PDLIM3, PLN, PTN, PTP4A3, RAB25, RNASE1, RNF125, ROBO1, S100A8, S100A9, S100P, SDC1,
SLC24A3, SLC2A5, SPARCL1, TDO2, THY1, TNNT1, TRD, TRDV3, VEGFA, WT1

Set: BRD-K54906270_-666_ASC_24.0_h_10.0_um
